ZNF578
Homo sapiens, CM4AI KOLF21J CRISPRi Gene Perturbation Atlas, Harmonizome

Up-regulated genes (182):
DOCK8, NPIPA9, GUCA1B, BDKRB1, PATE1, GOLGA6C, PLCXD3, HTR1B, NUTM2G, TREML2, PRAM1, LILRB3, ARMH2, CNTN2, RAB44, PGBDF, MAGI2, BCO1, TIGD3, H2AC1, CLDN14, GPR50, CXCR6, TNNI2, POTEI,
WNT3A, AWAT1, SERINC4, EAF1, LOXL4, TMEM121, RIF1, IGFL2, NRAP, NAPSA, CD6, ZC2HC1B, TM7SF2, RNF17, HES7, CLIC5, TEX48, PRKG1, COL17A1, TRPV6, EBLN1, FOLR1, NCKAP1L, HIGD2B, MYH13,
COPRS, AKAIN1, PGA5, CHIT1, S100G, PDIK1L, SPAG8, POLR1A, LILRA6, LEKR1, FSCN2, FOXB2, AKAP5, FUCA1, SNAPC1, GSC, LBX2, UBE2E2, LGALS12, RGS21, MYO3A, BIRC3, IL12RB1, GPR83, NDST4,
DHPS, H3C8, BCAS1, HELT, CHRNB3, CYP2D6, CEP97, KCNJ12, CLEC18B, OLFML1, OR2A7, ZNF665, PSORS1C2, ENTREP3, HK3, BSND, IRAK2, NXPH3, LGSN, KICS2, MKRN3, CD14, EXOC3L1, CERT1, AZGP1,
GPAT2, ACYP1, ZIC4, VWA3A, SMCR8, SLC39A4, DAO, C20orf204, PGGT1B, CRH, GLIPR1L2, CXCR2, TMPRSS6, UNC13C, ANKS4B, ERFL, LRP3, ELOA2, ADGRE1, PCDHA3, CLCA1, NPHP1, MUC5B, SELPLG, LRRC25,
HRH1, GPR176, CHORDC1, GRP, FXYD6, RIMBP2, GRK7, INTS8, ACSF2, ADAMTSL2, HSD17B13, FAF2, TBC1D28, DMRTC1B, TBX3, ADAMTS18, IZUMO3, RHOXF2B, LY86, CHTF8, CRYBB3, PSCA, APOBEC3H, RPUSD4, C7orf57,
MAGEB17, PFKFB1, PCDHGA9, NPAP1, SLC2A2, GHSR, NLRP3, GP1BB, NKX6-2, OR7A17, ANKRD55, PCDHA2, ELAVL4, SLC28A2, EEA1, NDUFA6, ASAP2, RTL8B, GHRH, GPBAR1, FPR2, OR56B4, THTPA, RALGAPA2, SCIN,
FMO1, SLC22A7, CCN6, MAJIN, UNC93A, AVP, SPATA3
